Organism: Homo sapiens
Source: Enrichr library LINCS L1000 Chem Pert
Set type: genes differentially expressed after treatment with a drug or compound
Resource: https://clue.io/

Up-regulated or higher (50):
ATP6V0E1, CAPN10, POLD4, C11orf71, ACTB, CLEC4A, ETV2, PTK2B, ALDOB, COPS7B, LHCGR, APBA1, AP3S2, DENR, PRCP, CCDC59, CBX3, PKP3, FZD2, NUCB2, ADD3, SORBS3, FRS2, MLEC, STK10,
HIGD1B, WASHC3, COPS8, TIPARP, CLEC16A, ELP4, LOXL1, ARHGAP12, ADARB1, ATP8A2, GLRX, AASS, TAOK1, CCDC25, CDADC1, ACTG1, CRY2, AGO2, EHD1, FAM53C, HIGD2A, DYNC1LI2, PPARG, DTL, ARID4B

Down-regulated or lower (39):
ABCA5 ABCA6 ADAMTS8 ARSD AURKA BCAT1 BLTP2 BMP1 C19orf53 CD164 CDC14B COCH DNAH9 DSN1 EED ENPP1 ERG GAPDH GDI2 H3C11 HLA-DMA HLA-DRA HOMER2 INHBE KIAA0319L
LINC01565 LPGAT1 PRPF18 SH3BP5 SMYD3 ZNF783 ZNF79 ZNHIT2 ZNHIT6 ZSCAN5A ZWILCH ZWINT ZXDB ZXDC

Gene set: CPC019 HCC515 6H-wortmannin-10.0
